Gene list: BRD-K12184916_NVP-BEZ235_SKBR3_3_h_3.33_um
Species: Homo sapiens
Database: Harmonizome dataset LINCS L1000 CMAP Signatures of Differentially Expressed Genes for Small Molecules
Set type: small molecule perturbation
Association: gene-small molecule associations by differential expression of gene following small molecule perturbation
Measurement: gene expression by L1000 assay

Increased expression (49):
1060P11.3, ANK3, ARID5B, ASPM, AURKA, C6orf62, CA12, CCNG2, CDKN1A, CENPE, CITED2, DLGAP5, DUSP5, EDN1, EGR1, ENPP2, F2RL1, FOXO3, GADD45B, GALNT6, GARRE1, GFOD1, GRB7, HMGB2, IGF2BP3,
KIF14, KIF20A, KLF6, KRT19, MAN1A1, MGLL, MYOF, MYRF, NFKBIA, PLA2G15, PLAU, PLK1, PPP1R15A, PSRC1, SLC1A4, SPRY1, STC2, TFRC, TSC22D3, TUFT1, UGCG, WSB1, XIST, ZMAT3

Decreased expression (35):
C1orf115 CCND2 CD14 CDC25A CHGB CSRP1 CXCL5 EREG FERMT1 FOXC1 G0S2 GNAI1 HMG20B HTATIP2 ID2 IGHD IGHM IGKV1-5 IGKV4-1 IGL IGLJ3 KCNN2 MAP1B MT1X NEFH
PRKCZ PUF60 ROBO1 RRS1 SFN SIX2 SPEN SRRM2 TCEAL9 TFF3
